CPC003 HA1E 24H-danthron-10.0
Homo sapiens, Enrichr library LINCS L1000 Chem Pert

Set type: genes differentially expressed after treatment with a drug or compound
Resource: https://clue.io/

Up-regulated or higher (61):
OSBPL7, SPICE1, CPD, ALG12, GYS1, CDH3, CTSL, H2BC8, CEP76, SNX11, IFNAR1, UBR7, INO80B, DGCR6L, ITGB1BP1, KRT4, PMP22, JPT2, CYP2E1, KHDRBS3, ATP6V0C, IPO9, PRPF18, P2RY13, EPHX2,
RB1, ATXN2L, PSG3, DEFB1, APOE, NPM1, PKLR, SYNRG, MOG, PRY, HUNK, CD8B, ARHGEF3, PTPRF, NPAS2, TBC1D1, NRXN3, HUS1, WNT6, KCNJ13, AURKA, REEP4, DNMT1, PCLAF, NPRL3,
KAT7, CDC42EP1, IL16, YME1L1, ATP1B1, ETF1, SFRP1, TAF6, NPBWR2, SOS2, WASHC3

Down-regulated or lower (35):
ADCY2 ARHGEF2 ARID3B ARID5B ATF7IP ATG3 B4GALT7 BABAM2 BCL2L1 BGN C6orf62 CARMIL1 CLDN7 COL10A1 CPS1-IT1 DICER1 DNAJC4 DNPH1 DPY19L2P2 DR1 EGFR ERBIN ESRRA GGA1 GPX2
HCG4B KIF5C KNOP1 MMP1 NALF2 PLXDC1 PRB1 PTPN1 TIPARP ZNF91
